Set: Effects Mettl3 Islet Β-Cell GSE155612 1
Species: Mus musculus
Database: Enrichr library RNAseq Automatic GEO Signatures Mouse
Study: GSE155612
Set type: genes differentially expressed between conditions of a GEO RNA-seq study

Up-regulated or higher (250):
Smpd2 Ogdhl Atf5 Eno3 BC026585 Adamts1 Exoc3l2 Sptbn4 Cntnap2 Coq10a Gpsm1 Mthfd1 Baiap3 Mapk1ip1 Ankzf1 Mafa Rgcc Ppp1r1a Clk1 Dcaf11 Spc25 Cpeb1 Syne4 Sugp1 Ucn3
Reep2 Tmem204 Enpp6 Gpx4 Adarb1 Ctdspl Cdh8 Epb41l3 Pdx1 Ppp2r3d G6pc2 Fam193b Itgad Shfl Stx5a H2ac19 Tbce Yipf2 Mat1a Prdm1 Atp5f1e Arl3 Hapln1 Itpkb Sack1g
Immp1l Nnat Tle3 Igfbp3 Ackr3 Tbc1d22b Mafg Ube2t Xrcc6 Gng4 Gng12 Slc2a2 Btbd17 Scly Tm4sf1 BC004004 Eme2 Nid2 Lmntd2 Haghl Pgap6 Tat Lama4 mt-Nd3 Rcor2
Gmppa Pcx Ggnbp1 Rabl6 Mroh1 Cd300lg Csf2ra Ust Vstm2l Vwa5b1 Mcc Six5 Col15a1 Nup93 Btrc Ca15 Fam151a Cdk4 Anapc5 Emcn Aox1 Upb1 Pkp4 Scrt1 Sytl1
Mpp3 Fhdc1 Cox6a2 Rasip1 Ffar3 Tmem215 Gabarap Inpp4a Ca10 Fkbp1b Gipr Trpm5 Cars1 Ace Podxl Cc2d1b Scd2 Ero1b Trp53inp2 Mrpl24 Pcdh15 Cbs Kifc2 Galnt14 Ltbp4
Nherf2 Asphd1 Coq8b Srebf1 Mapk15 Plk2 Atp2a3 Npr1 Sec16b Ins1 Cdk10 Tie1 Gad1 Lancl1 Plvap Tmem63a Adam32 Pcsk4 Rab6a Rsrp1 Whrn Appl2 Lifr Gars1 Pcbp3
Dll4 Hspa12a Aopep Sytl4 Mmrn2 Fbxl16 Chkb Glp1r Th Slc35b4 Kif19a Tssc4 Atp6v0b Elmo3 P2ry6 Tmem229b Esm1 Hsd17b8 Josd2 Dffb Emid1 Gck Bmp1 Carmil3 Slc30a8
Rgs5 Kcnq4 Lrrc36 Mns1 Dnajc24 Ankrd54 Flt1 Dlc1 Mgll Dhrs4 Pyroxd2 Akr1c12 S100a11 Gm29216 Idh2 AC152063.15 Ddrgk1 Maob Napa Ntan1 Ptges Cabp1 Ehd4 Grin1 Cabp7
Tmem65 Prss53 Uqcc2 Hs3st6 Ly6c1 Nkx6-1 Ca4 Slc37a4 Kif12 Ppox Gadd45g Tmem150c Flcn Cdk5rap3 Cirbp Nrp1 Cyyr1 Upf3b Akap8l Nipsnap2 Plpp3 Hadh Chka Cope Rgs3
Akr1c19 Gstz1 Clasrp Sars1 Gm29164 Gdap1l1 Btnl9 Ffar1 Ddx31 Ufc1 Phactr1 Lrrfip2 Coro2b Ptov1 Dtx3 Pacc1 Ttc28 Atp2a2 Kdm2b Gpr137b Echdc2 Ccdc9b Magt1 Col13a1 Tmem150a

Down-regulated or lower (250):
Ighv1-7, Cd53, Man1a, Plaat3, Rhoh, Sptb, Syk, Ighv9-3, Cd74, Sez6l, Iglv3, H2-Oa, Plcxd2, Sp140, Rhou, B4galt6, Mroh2a, Igkv13-85, Fmnl1, Ctsh, Fgf12, Nfkb2, Ighm, Igkv12-46, Nckap1l,
Igkv8-30, Cd44, Acap1, Lcorl, Ccl28, C1galt1, Il6ra, Serping1, Ikzf3, Rprd2, Igkv17-127, Lrp10, Grpel2, Dbpht2, AC125149.3, P2ry10, Uqcrfs1, Tmsb10, Col20a1, Cnn2, Sipa1, Ighv3-6, Cd55, Socs5, Igkv1-117,
Sacs, Igkv10-96, Pik3cd, Purb, Clcn5, Zfp882, H2-Ab1, Depp1, Cd6, Knop1, Megf9, Map4k1, Nufip2, Igkv10-94, Tbc1d10c, Trps1, Irs2, Plagl2, Ighv14-4, Akna, H2-Eb2, Gpc4, Lck, Scn3a, Pigk,
Ikzf1, Wdfy4, Tnfsf11, Ctxnd1, H2-K1, Chid1, Pbxip1, Lcp1, Lgals3bp, Trac, Cd52, Arhgap30, Urgcp, Tnfaip3, Bri3bp, Pdzd8, Rbm15, Igkv8-21, Ifi209, Pfkfb3, Cd83, Ighv6-6, Zfp292, Gm2a, Setd1b,
Camkk2, H2-T23, Igkv2-109, Lax1, Nectin3, H2-Q6, Ighv1-53, Arxes2, Igkv5-39, Gimap3, Ltb, Frk, Lyz2, Dennd1c, Serpina10, Myo1g, Ighv1-19, Bfsp2, Itgal, Sell, Mzb1, Lpgat1, Dusp2, Tnrc6c, Wdr6,
Cotl1, Sertad4b, Stk17b, Ciita, Blnk, Dse, Igkv12-41, Pfn1, Slc38a1, Irf4, Hvcn1, Coro1a, Pde3a, Casr, Iglc3, Rbm38, Ift70b, Aldh1a3, Fat1, Igkj5, Ranbp6, Hmgb2, Cfb, Mgat5, Stk4,
Stk11, Tmcc3, Lsp1, Igkv6-17, Mgat3, Ahdc1, Cd22, Prss23, Septin6, Itpr1, Bmp2k, Il2rg, Igkv8-24, Igha, Ighv10-1, Dock2, Igkv17-121, Tgoln1, Pcdhga11, Il21r, Cd82, Igkv4-72, Ighv1-80, Laptm5, Rgs13,
Gna13, Igkv12-44, Ccr6, Ighv1-9, Rasal3, Pappa2, Cep85, Pwwp3b, Igkv2-137, Igkv8-27, Ighv14-1, Irf6, Irf8, Enpp2, Ighv5-17, Cd69, Chpf, Spsb1, Sh3bp4, Samd9l, Ptprn2, Ighv1-12, Ppp1r10, Ccdc152, Septin1,
Itih6, Arhgap4, Zfp451, Pex5l, Igkv5-43, Inpp5d, Ly9, Ccl19-ps4, Btbd3, Cxcr5, Igkc, Ptprc, Bach2, Atp1a1, Chst3, Ighv1-78, Ighv5-4, Cltrn, Cnp, Arhgap45, Rac2, Hs6st3, Ighv1-82, Ace2, Bsn,
Gm26920, Cytip, Ctla4, Dag1, Igkv16-104, Igkv15-103, Arhgdib, Irag2, Ctsb, Ighv6-3, Neurog3, Igkv6-23, Sp110, Ighv1-64, Ptprcap, Kcnh1, Serpina7, Tor1aip2, Ighv1-75, Cacna1s, Sema4d, Igkv14-111, Sash3, Il16, Pcyox1l
